Organism: Homo sapiens
Source: Enrichr library LINCS L1000 Chem Pert
Set type: genes differentially expressed after treatment with a drug or compound
Resource: https://clue.io/

Up-regulated or higher (165):
ERO1B, RIT1, EDA, CLN5, CRTC1, IFNGR1, AQP4, NRIP3, FRMPD1, HTR5A, CTAGE11P, CEBPD, RIN1, ESRP1, PPIA, GNL3L, ABCC5, CBX4, EXT2, TSR3, EYA2, VIPAS39, HCCS, SMC1A, CAPN10,
ARHGAP35, GTF3C1, ASTN2, CNTN5, FCER1G, DPT, FOXN3, ATP2B3, COMMD8, DCLK2, AOX1, MISP, CYP2E1, MARS1, GTF2H1, DCAF6, GOLPH3L, CALU, FASTKD2, AK2, ADRA1D, CLEC4A, HLA-DRA, SEL1L3, TP53,
WNT6, NR4A3, GUF1, JAG2, PROS1, GGCX, CFH, PWP1, ICAM2, PMM2, ALDH4A1, TMEM230, AGK, GABBR2, HUS1, ZNF451, ESM1, TCTA, ETV2, WSB1, TIPARP, SUGCT, PPP1R17, ABCA6, FUS,
CFAP68, ADCY9, ACAN, HOXD1, KRIT1, ATP2B1, SMNDC1, ADCYAP1, HIC2, CUL4B, DBP, CASP6, GAPDH, ARHGEF17, UBL4A, TAF1A, LINC00574, AMACR, CAV3, H2BC4, RAD50, ATN1, FERMT2, SLC25A46, FUBP1,
H2BC8, GTF2H3, GPHN, RELB, AK4, CYLD, CAPN1, BIRC2, ABCA5, FOXC2, COPS8, CAPN9, CTSL, FDFT1, ADA, CCNA2, PDLIM2, CES2, CAV2, HSPA1L, TRIM13, CCR9, CYTH2, LDLRAD4, TAX1BP1,
QKI, ILRUN, NRG1, GREM2, MTCL1, CEP164, CD3G, AAMDC, SLC39A8, DUSP22, EXD3, HOMER3, BLCAP, COPZ1, PNP, EBNA1BP2, AMFR, CDC14B, CALD1, ENPP1, APMAP, IGF2BP2, EBP, HAUS6, ABCF2,
CNTN2, NPRL3, CD4, EI24, ADCY3, PRR14, CSNK1A1, HERC5, GREM1, MLLT11, CCDC88A, FOXI1, GZMH, BTN3A2, FBXW10B

Down-regulated or lower (211):
DAXX, DUSP3, MAPK13, APPBP2, ADCY1, ANXA11, ADGRA2, DDX28, GPATCH3, CAPN11, DNAJC9, MROH9, ARSB, ACTR5, CYP2C9, EPS8L2, EIF4G1, FXYD3, RRS1, BAD, DNAJC1, SLC14A2, CEP97, GPM6A, GPLD1,
BTN3A1, GK, HYOU1, ATP6V1D, ATP5MJ, GIP, FRAT1, COL18A1, CAT, DDOST, CD47, DPAGT1, CNOT4, CDC16, CES3, ADCK2, ARHGDIB, GUCA2B, LAGE3, AMZ2, PEX11A, GDF2, APAF1, CROCC, ASNS,
CHFR, GPX7, H2BC9, GRK3, COL5A1, ARMC8, MYL9, EGFR, C2CD2, GABPB1, FUBP1, WASF3, CLCNKB, DPP4, OXCT1, ATP6V1A, NTRK2, FERMT2, DBN1, FUT2, GOSR2, RNMT, IL1B, PIP4K2B, TRAM2,
ASB1, ATP2B4, DOCK6, CIITA, GMPR2, BTG3, DPY19L1, GRN, BMP1, ACTB, ARHGAP28, MBTPS1, GAS7, ATP5F1C, TIMM9, CDH18, AMBRA1, CTAG2, BZW1, SATB1, STAMBP, ZC2HC1C, NENF, DCAKD, H2BC5,
ANKRD36BP2, APOOL, CHST3, HLA-B, SNCA, FAM215A, ADGRE3, ARFGEF2, GML, FNBP1, ABHD2, ANKHD1, CD86, CD84, ANKRD12, CCNF, APP, GTF2A1, CENPA, GRIA3, COL4A6, COL4A3, GNAS, ANXA3, FOLH1,
GARNL3, CDC6, ANO10, DLX4, ELMO1, CHMP6, ATP6AP2, ASB4, H2AC8, FRS3, CA12, BNC2, ASPH, BTD, DSCC1, AMH, ATP8B4, CFLAR, CDKL5, AP4S1, ARL1, TIMM17B, LDAH, CADM4, PTPRC,
DNAAF1, FGF18, SACK1E, AMD1, ADAM5, FRAT2, CETP, APBB2, CCT5, ENOPH1, PIK3R4, EED, GPC4, ANKRD27, ALAD, AGGF1, GUCY1A2, CIC, CYP51A1, GABRG2, DTNB, AAK1, NUSAP1, PRUNE1, DEGS1,
TMEM258, TFDP1, EIF4EBP1, CNIH1, GMIP, CPNE3, ALOX12B, JMJD6, H2AC6, HROB, ACOT13, ERI2, PSME2, GFI1B, CASK, ANKLE2, DOK4, CILP, BCL6, STAT5B, ESRRA, ALOX12, GGTLC2, ARHGAP26, FKBP15,
PLEKHH3, TEDC2, RPN1, FLJ11292, GMNN, TRAPPC14, ITGB5, GNB3, EFHD2, BACH1, CLDN9

Gene set: CPC006 MCF7 24H-azd8055-10.0
